HLA-DOA
Homo sapiens, Harmonizome dataset CM4AI KOLF21J CRISPRi Gene Perturbation Atlas

major histocompatibility complex, class II, DO alpha. HLA-DOA belongs to the HLA class II alpha chain paralogues. HLA-DOA forms a heterodimer with HLA-DOB. The heterodimer, HLA-DO, is found in lysosomes in B cells and regulates HLA-DM-mediated peptide loading on MHC class II molecules. In comparison with classical HLA class II molecules, this gene exhibits very little sequence variation, especially at the protein level. [provided by RefSeq, Jul 2008] (NCBI Entrez Gene Database, 3111)

Set type: gene perturbation
Association: gene-gene perturbation associations by differential expression of gene A following perturbation of gene B
Measurement: gene expression by RNA-seq

Increased expression (198):
TUBA3D, NR1H4, SLC5A1, BTC, TRIM10, ZEB2, NDST4, DGAT2L6, MBLAC1, NAPSA, LILRA6, PRB4, PCDHA7, ELAVL4, PVRIG, FRMD7, ZNF98, GJA3, PLEKHG7, CILP, BLK, KCNJ1, SMIM5, CPB2, SOWAHB,
GNG13, ADAT3, S100A3, S100A5, AIPL1, ZSCAN21, USP50, ARHGAP36, GABRA6, TNFSF13, GPR26, CXCL2, SFTPB, NCKAP1L, ZNF556, LOC105378220, LOC107986837, MEIOSIN, NFILZ, PLAAT4, H3-5, CLDN16, PNLIPRP1, ACER1, FRG2C,
DNAAF6, UBE2L5, SPMIP11, CIMIP4, LITAFD, SPMIP3, H2BK1, H2BC12L, SMIM43, SMIM31, TBC1D3B, OR6F1, SLC2A5, INSRR, SEMA3E, SH3TC1, TFEC, C1orf162, MSX1, UGT2A3, GAST, CCR3, CLDN22, MUSTN1, GC,
SRP72, DYNLRB2, GATA3, SYT15, DYNAP, IL16, DAO, ABCA4, PHACTR3, C16orf78, SLC11A1, F2RL2, F2RL1, OR9A4, CST4, LCT, CCL27, PALMD, GABRD, CHRFAM7A, HSF4, GPR50, FOSB, ALDH3B1, DNAJC22,
TRIM50, EMP1, DKK1, GAS2L2, POU4F3, RASA4, NYX, RGS4, HTR1B, SMIM17, PIP, IGF2, HRCT1, IL19, IL40, VWA3B, P2RY13, FOXE3, LRRC74A, KIF12, TPH1, CCNO, CARD16, IL37, TMPRSS15,
SPDYE2B, ANXA9, IRX5, SSX3, TAS2R46, LOXL4, SERPINC1, GPR179, MS4A6A, APOL3, CLCNKB, BIN2, PSMA8, CACNA2D4, C5orf58, DYRK3, SPINK1, DCDC2, INAFM2, MTRF1L, HYDIN, HHAT, TTF2, PPP1R37, SEC14L3,
ARL9, GLB1L2, ARRB2, TMSB15C, SPC24, BTN1A1, SMCO1, SLC30A7, RDM1, DDX31, FLT1, DNAH14, CYP2C8, MECR, MSANTD7, RPS28, TMEM258, LYRM1, FSIP2, OSBPL10, ATRN, NR1H2, ANK1, EFNB3, NLGN2,
MCCC2, ZNF544, SP8, CDC34, COL4A1, PLP2, FAM216A, BICRAL, HIP1, IQCK, DUSP11, SMC5, CFAP74, CHRNA9, RBBP6, CDPF1, ERBIN, DOCK5, FANK1, SCARF1, ZFP64, FYTTD1, PIGH

Decreased expression (90):
IRF8, NRROS, OR2AJ1, COX15, RGPD3, RASSF6, GTSF1, NUCB1, ALDH8A1, PRDM7, NLRP6, LPA, ARHGEF33, AIFM3, TMEM100, ITK, MLH1, C7orf25, FAM240C, SIK1, DUXB, IDO2, NANOS3, MUC1, PKD1L1,
CCDC69, CLCNKA, GRAPL, GOLGA8T, MATN4, CCDC187, SEMG1, FYB2, RSPH10B, EMILIN3, LRRC19, SAMD5, FCN3, CSP2, TIMM10B, TRPA1, FCER1G, CMAS, MESP2, PERP, TGFB1I1, ARMH1, SCUBE2, PRPF31, CCDC121,
CTRL, TUBB1, H4C1, C6orf47, LENG9, AGA, DNAJC24, ZNF536, WDR35, L2HGDH, ZNF564, STPG4, UBC, PNO1, GYS1, MGAT4A, CTNNAL1, SNX15, BUB1B-PAK6, FYRD1, COA8, KANK2, E4F1, HECTD4, IKZF2,
PAQR8, DONSON, UMAD1, OR2F1, RAB3B, RPP25, COPZ1, SLC27A2, ZFP42, SPTBN4, SULF1, PNP, STK33, CDH13, RHOXF1
